Organism: Homo sapiens
Source: Harmonizome dataset NIBR DRUG-seq U2OS MoA Box Gene Expression Profiles
Set type: drug perturbation
Association: gene-drug perturbation associations by differential expression of gene following drug perturbation
Measurement: gene expression by RNA-seq

Increased expression (13):
- ATOX1 (antioxidant 1 copper chaperone)
- NT5C (5', 3'-nucleotidase, cytosolic)
- RPL18 (ribosomal protein L18)
- RPS15 (ribosomal protein S15)
- UBB (ubiquitin B)
- COX6B1 (cytochrome c oxidase subunit 6B1)
- TIMP1 (TIMP metallopeptidase inhibitor 1)
- CST3 (cystatin C)
- LSM7 (LSM7 homolog, U6 small nuclear RNA and mRNA degradation associated)
- RPS27 (ribosomal protein S27)
- MRPL13 (mitochondrial ribosomal protein L13)
- MZT2B (mitotic spindle organizing protein 2B)
- MVP (major vault protein)

Decreased expression (18):
CD164, ZNF691, NUDT15, PKP2, RAN, COQ5, LRRC37B, NFKBIA, PIP5K1A, EIF4G2, ZRANB1, MTHFD2, PPP4R1, CITED2, ARHGAP11A, VSIG10L, UBAP2, ARMC10

Gene list: AA-71-XO01_0.01uM
Dose=0.01uM, CD38 inhibitor;CD38 gene inhibitor targeting CD38 (Novartis)
